Set: BRD-K69159985_-666_A375_6.0_h_10.0_um
Species: Homo sapiens
Database: Harmonizome dataset LINCS L1000 CMAP Signatures of Differentially Expressed Genes for Small Molecules
Set type: small molecule perturbation
Association: gene-small molecule associations by differential expression of gene following small molecule perturbation
Measurement: gene expression by L1000 assay

Increased expression (72):
SDC4, PDE4B, FHL2, RGS2, SIK1, TNFAIP6, MMP10, SLC39A8, FHL1, EDEM1, MT1HL1, TNNT1, TCF4, S100P, KCNJ16, BMP2, PTP4A1, TFRC, NLRP2, PDGFA, MDK, CA2, PCNA, ANKRD10, SLC16A1,
GSDME, GREM1, ACAT1, TLE4, DUSP1, COL6A2, ASS1, IRS2, TNS1, KCNK1, GATM, RRAS2, GAL, CXCL12, ARNT2, TMEM47, CARD10, ARHGAP29, IGL, DUSP5, 1060P11.3, IFNGR1, MMP3, KRT8, MFAP5,
VCAN, IGFBP3, RRAD, MMP1, NNMT, PRUNE2, GPRC5A, SLC4A4, ABLIM1, BASP1, BHLHE41, SEMA6A, CDKN1C, PTGS2, JCHAIN, PSD3, KLF4, DLK1, TUBB2A, EGFR, LPAR1, SIRPA

Decreased expression (19):
IGFBP2 NELL2 CHRDL1 SHROOM2 ITGA6 ANGPT1 PERP RFX5 TCTA ATP8A1 GPC3 SYT1 F13A1 CNPY3 NEFH RPS4Y1 SLIT2 SCML1 PTCH1
